Set: Gallic acid (hydrate)_HS-578T
Species: Homo sapiens
Database: Harmonizome dataset Tahoe Therapeutics Tahoe 100M Perturbation Atlas
Description: Gallic acid (hydrate) perturbation in HS-578T cell line (Tahoe Therapeutics)
Set type: drug perturbation
Association: gene-drug perturbation associations by differential expression of gene following drug perturbation
Measurement: gene expression by RNA-seq

Increased expression (100):
HSP90B1 PLOD2 HSP90AB1 ENO1 ERRFI1 HSPA5 CAVIN1 CXCL8 ASPH CALM2 HSP90AA1 BNIP3 LDHA BNIP3L CANX PPP1R15A DST ALCAM BZW1 MYH9 TAX1BP1 NPM1 VCAN AKAP12 IGFBP7
ECE1 STAT1 SERPINE1 DSPP ANXA2 RAD21 LARS1 IER3 NFE2L1 HSPA8 DCBLD2 NAP1L1 FAM107B HNRNPR UACA ARHGAP29 TOP2A KTN1 ITGB1 PDIA3 HILPDA TMSB4X SQSTM1 PGK1 CCDC47
DNAJC10 RPS2 BIRC3 BHLHE40 LAMC1 LRRFIP1 MYO10 ARL6IP1 YWHAE RSL1D1 TMED2 CAPN2 TFPI CENPF TPR TMF1 HSPD1 MXI1 TPM3 MCFD2 PHF3 ADD3 CCPG1 SERINC1 RBBP7
PEAK1 DNAJA1 AKAP9 AHCYL1 COPB1 MACF1 SF3B1 SET PRPF40A CALM1 SLK SPTBN1 KDM3A TBX3 BTG1 LAMC2 ERC2 ITGA2 RSRC2 MYOF SDF4 MKI67 NIPBL FN1 PPFIBP1

Decreased expression (100):
COL1A1 GAPDH TMSB10 NDRG1 SPARC COL6A3 NKAIN3 PSD3 MT2A PABPC1 DPYD P4HB EXT1 FTL ZBTB20 COL1A2 FNDC3B S100A9 CD44 FTH1 MARCKS COL5A1 COL7A1 MT1X TGFBI
FBN1 KCNMA1 CDH13 LGALS1 TMEM158 VEGFA RPS19 RPS6 GRB10 ITGA5 RPL28 RPL8 TRPS1 CYB5R3 VPS13B SEMA5A TMEM165 ST3GAL1 SMYD3 LY6E COL6A2 CADM1 JARID2 HLA-A PFN1
F3 PDE4D RICTOR RPS11 NALF1 IMMP2L RPL36 WASF2 DPYSL3 PTK2 SH3BGRL3 ZCCHC7 PTPN12 SRPK2 ANKRD11 TRAM1 ACTG1 EIF4A1 TAPBP TPM1 MAP4 VIM BSG CD99 PDE10A
CLIC4 RRBP1 LOC112694756 RPS8 HLA-B TPM2 ZFAND3 CAMTA1 AHNAK RPS21 GSK3B OSMR UQCRB RPLP1 SBF2 TUBB SGIP1 RPL35A RAB6A RAB7A VCL SMIM44 TENM3 MAML2 RPL32
